Organism: Homo sapiens
Source: Harmonizome dataset Tahoe Therapeutics Tahoe 100M Perturbation Atlas
Set type: drug perturbation
Association: gene-drug perturbation associations by differential expression of gene following drug perturbation
Measurement: gene expression by RNA-seq

Increased expression (100):
- PDE4D (phosphodiesterase 4D)
- GRAMD1B (GRAM domain containing 1B)
- POTEF (POTE ankyrin domain family member F)
- PABPC1 (poly(A) binding protein cytoplasmic 1)
- PFN1 (profilin 1)
- HSP90AA1 (heat shock protein 90 alpha family class A member 1)
- WWOX (WW domain containing oxidoreductase)
- VIM (vimentin)
- IGF2 (insulin like growth factor 2)
- MCL1 (MCL1 apoptosis regulator, BCL2 family member)
- TMSB10 (thymosin beta 10)
- SEMA3C (semaphorin 3C)
- PM20D1 (peptidase M20 domain containing 1)
- HMGA1 (high mobility group AT-hook 1)
- P4HB (prolyl 4-hydroxylase subunit beta)
- DOCK4 (dedicator of cytokinesis 4)
- PHLDB2 (pleckstrin homology like domain family B member 2)
- KTN1 (kinectin 1)
- MAP1B (microtubule associated protein 1B)
- PKM (pyruvate kinase M1/2)
- PDE8A (phosphodiesterase 8A)
- MSN (moesin)
- CMIP (c-Maf inducing protein)
- IMMP2L (inner mitochondrial membrane peptidase subunit 2)
- PLS3 (plastin 3)
- TBC1D8 (TBC1 domain family member 8)
- PTPRG (protein tyrosine phosphatase receptor type G)
- UBA6 (ubiquitin like modifier activating enzyme 6)
- MBNL1 (muscleblind like splicing regulator 1)
- AXL (AXL receptor tyrosine kinase)
- PRKDC (protein kinase, DNA-activated, catalytic subunit)
- NUCKS1 (nuclear casein kinase and cyclin dependent kinase substrate 1)
- CENPF (centromere protein F)
- TGM2 (transglutaminase 2)
- EXT1 (exostosin glycosyltransferase 1)
- ACTN1 (actinin alpha 1)
- CITED2 (Cbp/p300 interacting transactivator with ED-rich tail 2)
- FNDC3B (fibronectin type III domain containing 3B)
- ATP2A2 (ATPase sarcoplasmic/endoplasmic reticulum Ca2+ transporting 2)
- FHIT (fragile histidine triad diadenosine triphosphatase)
- EGR1 (early growth response 1)
- RTN4 (reticulon 4)
- HDGF (heparin binding growth factor)
- CALM1 (calmodulin 1)
- TAGLN2 (transgelin 2)
- AKAP13 (A-kinase anchoring protein 13)
- CYP24A1 (cytochrome P450 family 24 subfamily A member 1)
- TOP2A (DNA topoisomerase II alpha)
- FAM107B (family with sequence similarity 107 member B)
- RBM25 (RNA binding motif protein 25)
- LRBA (LPS responsive beige-like anchor protein)
- CCNY (cyclin Y)
- CYB5R3 (cytochrome b5 reductase 3)
- FAT1 (FAT atypical cadherin 1)
- GPRC5A (G protein-coupled receptor class C group 5 member A)
- PABPN1 (poly(A) binding protein nuclear 1)
- TRIO (trio Rho guanine nucleotide exchange factor)
- NCEH1 (neutral cholesterol ester hydrolase 1)
- CBX3 (chromobox 3)
- ARHGAP12 (Rho GTPase activating protein 12)
- TBC1D5 (TBC1 domain family member 5)
- MYADM (myeloid associated differentiation marker)
- PCBP2 (poly(rC) binding protein 2)
- NEDD4L (NEDD4 like E3 ubiquitin protein ligase)
- VPS13B (vacuolar protein sorting 13 homolog B)
- MGST1 (microsomal glutathione S-transferase 1)
- PDE10A (phosphodiesterase 10A)
- SETD5 (SET domain containing 5)
- MIS18BP1 (MIS18 binding protein 1)
- FLNB (filamin B)
- FOXP1 (forkhead box P1)
- TMOD3 (tropomodulin 3)
- LUC7L3 (LUC7 like 3 pre-mRNA splicing factor)
- RABGAP1L (RAB GTPase activating protein 1 like)
- MAML3 (mastermind like transcriptional coactivator 3)
- ZNF277 (zinc finger protein 277)
- TSC22D2 (TSC22 domain family member 2)
- NR4A2 (nuclear receptor subfamily 4 group A member 2)
- PSMA7 (proteasome 20S subunit alpha 7)
- IGFBP4 (insulin like growth factor binding protein 4)
- RFWD3 (ring finger and WD repeat domain 3)
- DOCK5 (dedicator of cytokinesis 5)
- PTPRM (protein tyrosine phosphatase receptor type M)
- CRIM1 (cysteine rich transmembrane BMP regulator 1)
- LGALS12 (galectin 12)
- PTPN12 (protein tyrosine phosphatase non-receptor type 12)
- EIF5 (eukaryotic translation initiation factor 5)
- PHLDA1 (pleckstrin homology like domain family A member 1)
- MARCKS (myristoylated alanine rich protein kinase C substrate)
- EPAS1 (endothelial PAS domain protein 1)
- NRG1 (neuregulin 1)
- SLC4A7 (solute carrier family 4 member 7)
- TMEM245 (transmembrane protein 245)
- GMDS (GDP-mannose 4,6-dehydratase)
- CALD1 (caldesmon 1)
- PTPN14 (protein tyrosine phosphatase non-receptor type 14)
- JMJD1C (jumonji domain containing 1C)
- MEF2D (myocyte enhancer factor 2D)
- PTEN (phosphatase and tensin homolog)
- ATRX (ATRX chromatin remodeler)

Decreased expression (100):
ERO1A, EIF1, HSPA5, GAPDH, IER3, PITPNC1, TM4SF1, CAVIN1, MT2A, IGFBP3, AHNAK, FTL, TPT1, AKAP12, APP, CFLAR, KDM3A, CXCL8, RPL19, SOD2, RAD21, HLA-E, RPS12, BZW1, RPL4,
HSPA8, RPL23, RBM39, ROBO2, MACF1, HLA-B, NCOA7, BHLHE40, YWHAE, RPS8, STC1, DYNC1H1, TFPI, HSP90B1, CANX, TFPI2, SCD, SQSTM1, S100A10, YWHAZ, RPL37, RPL26, HDAC9, PYGL, KIF5B,
ANKRD11, ARF1, RPS27A, RPLP1, RPS3, HNRNPU, RAB1A, DYNC1LI2, RPL34, ERRFI1, COXFA4L3, RPL31, HLA-C, CALR, RSL1D1, RPS2, AHR, SEMA4B, MKLN1, GLG1, OGFRL1, RPS25, OSMR, HDLBP, ATG7,
RACK1, DDX5, TXNRD1, PATJ, ARL6IP1, PLOD2, YME1L1, HSP90AB1, CCL5, PHF3, SLC7A11, SERINC1, FAM110C, ARIH1, PTGS2, CYP1B1, CFDP1, SAMD4A, RPL30, CDK13, RHOA, GOLT1B, VCL, MORF4L2, SPTBN1

Gene list: Aliskiren_NCI-H2030
Aliskiren perturbation in NCI-H2030 cell line (Tahoe Therapeutics)
